FOXJ3
Homo sapiens, Harmonizome dataset CM4AI KOLF21J CRISPRi Gene Perturbation Atlas

forkhead box J3.  (NCBI Entrez Gene Database, 22887)

Set type: gene perturbation
Association: gene-gene perturbation associations by differential expression of gene A following perturbation of gene B
Measurement: gene expression by RNA-seq

Increased expression (210):
AMBN CFHR3 RNF17 ABCC3 TNFRSF13B DNAJC5B SLC6A7 SLC6A2 SLC5A9 CDH5 SRPX2 WEE2 PTGDR2 TUBA3D ARL5C PTPRC NKX2-6 LIPF OR2A1 PVRIG FRMD7 WDR87 LIPN AKR1C2 ABCG5
C9orf152 OR1L6 SOWAHB GNG13 GNRH2 SETSIP PRDM12 BMP3 FBLN7 C19orf67 DNASE1L2 CELA3B MILR1 PGBDF TNFSF15 SPDYE4 CCL5 FNDC7 GABRA6 MYO1A CCR6 CSNK2A2IP CCDC9B H3-5 TMOD4
AVPR1A CXCL13 FMO2 SMPX ACSL5 TREX2 CFAP65 CPHXL2 CIMIP2B ZC3H11C PRRT1B ACP4 TEX46 H2BW1 ELOA2 BNIP5 CLXN RAB36 C15orf62 OR7D2 AWAT1 DMBX1 SCRT2 C10orf67 ULBP1
NR1I3 PTP4A1 LDHAL6B CBLN3 MYH13 LEF1 ATP6V1G3 FMR1NB BLNK C7 BARX2 EXOC3L1 PRR4 SPDYC APOBEC4 CLIP4 CPLX4 LAMP5 IGFBP7 SHOX2 RAD21L1 KLHL1 KLHL6 CXCR6 CYSLTR1
IL21R FNDC8 ALAS2 CHAD LRRC74B ACKR2 TMIGD3 ECM1 RUFY4 PRSS57 HS3ST6 GOLGA6A WFDC9 MEFV IDI2 MGP LAMB4 FAM151A DKK1 FKBP1C PLA2G5 STRC DMRT1 NT5DC4 CLEC4D
BCO1 P2RX6 LRRK2 HSPB9 C8orf89 KLK2 ANKRD55 ART4 PIK3R6 SLC51B SMCO3 R3HDML DCST1 LYZL1 GGN OR10G3 MYOZ2 STOML3 CCNO ST18 GRAP2 GRP SP6 ITIH3 C4BPA
FAM9B LOC102724877 TPH1 PLAAT3 MRPL10 SCART1 DRICH1 MOGAT1 CCDC83 ERICH6 DOC2A RABL3 GSKIP CALR3 CCDC38 PCDHA5 MDGA1 CLEC19A NDUFB1 AOC3 GAN TMEM106C PDLIM3 TPGS1 GAK
PSMA7 REV3L TOMM40 BNIPL SLC5A1 SERPIND1 ANO6 MAP2K2 ANLN KCNQ5 HSCB TMEM26 MYO7B FAM131C BSG SLC66A2 ZNF397 BTBD16 SF3B4 GRK4 ALKBH8 C12orf60 PSMD14 RPP21 GPR62
CHMP7 CP GRIK2 PPARD GPR155 CYP4X1 TEX264 LRRC47 C14orf119 NSRP1

Decreased expression (85):
SLC6A1 KLLN NHLRC4 PRRT4 POTEJ FADS6 ACKR3 SPDYE16 PRSS51 MEOX2 CPB2 GUCY2F PPP1R9B MYT1L AADACL3 LRG1 AKR1C1 TBX20 TRIM72 ARHGEF15 CSPG4 C7orf57 SIDT1 PLPP4 CHRNA6
PABPC1L2B GPR68 GPRC6A LOC124903233 ADAMTSL4-AS2 PAGE4 RSAD2 C11orf16 PIN1 KCNMB2 ITLN2 TRIM71 KCMF1 PCDH17 SVOPL FOXJ3 GCNT4 HFE GJA5 ADM5 HSD17B8 ADAT3 ACSM6 BCKDHA ANKRD31
CAPN15 GINS1 FNDC3B ZNF92 DDX60 TEK ELMOD2 ARHGAP11A KCTD7 FBXO31 TEKT3 TCF24 CRTAC1 DYRK3 ADM SNAP25 RHCE LMO2 UGT3A1 CEP131 LOX SLC22A6 RABEP2 OSBPL7 ST3GAL5
NRXN1 SLC24A2 SIDT2 STAM SLC61A1 CDH15 FLT1 RPL36AL SNRPE SELENOO
